Gene set: CPC006 EFO27 6H-ct-200783-10.0
Species: Homo sapiens
Database: Enrichr library LINCS L1000 Chem Pert
Set type: genes differentially expressed after treatment with a drug or compound
Resource: https://clue.io/

Up-regulated or higher (96):
- ABR (ABR activator of RhoGEF and GTPase)
- ACOX3 (acyl-CoA oxidase 3, pristanoyl)
- ADAM10 (ADAM metallopeptidase domain 10)
- ADH5 (alcohol dehydrogenase 5 (class III), chi polypeptide)
- ADRA1A (adrenoceptor alpha 1A)
- AK2 (adenylate kinase 2)
- AMZ2 (archaelysin family metallopeptidase 2)
- ANK2 (ankyrin 2)
- ARID4B (AT-rich interaction domain 4B)
- ATP2B2 (ATPase plasma membrane Ca2+ transporting 2)
- ATP5MJ (ATP synthase membrane subunit j)
- AURKA (aurora kinase A)
- B3GNT1
- BLTP2 (bridge-like lipid transfer protein family member 2)
- C5 (complement C5)
- CACNB2 (calcium voltage-gated channel auxiliary subunit beta 2)
- CALU (calumenin)
- CAPN10 (calpain 10)
- CAPZA2 (capping actin protein of muscle Z-line subunit alpha 2)
- CCDC144A (coiled-coil domain containing 144A)
- CCKBR (cholecystokinin B receptor)
- CD40 (CD40 molecule)
- CD68 (CD68 molecule)
- CLN5 (CLN5 lysosomal BMP synthase)
- COL4A6 (collagen type IV alpha 6 chain)
- CORO1A (coronin 1A)
- CPNE6 (copine 6)
- CYP2J2 (cytochrome P450 family 2 subfamily J member 2)
- CYP51A1 (cytochrome P450 family 51 subfamily A member 1)
- CYTH1 (cytohesin 1)
- DENND3 (DENN domain containing 3)
- DICER1 (dicer 1, ribonuclease III)
- DOCK6 (dedicator of cytokinesis 6)
- DUSP6 (dual specificity phosphatase 6)
- ELAC2 (elaC ribonuclease Z 2)
- ERG (ETS transcription factor ERG)
- FASTKD1 (FASTK mitochondrial RNA regulator 1)
- FN1 (fibronectin 1)
- FRMPD1 (FERM and PDZ domain containing 1)
- FZD9 (frizzled class receptor 9)
- G6PC2 (glucose-6-phosphatase catalytic subunit 2)
- GOLGA1 (golgin A1)
- GTF2E2 (general transcription factor IIE subunit 2)
- HERC6 (HECT and RLD domain containing E3 ubiquitin protein ligase family member 6)
- HNF4A (hepatocyte nuclear factor 4 alpha)
- HNRNPDL (heterogeneous nuclear ribonucleoprotein D like)
- HSP90B1 (heat shock protein 90 beta family member 1)
- IL13RA1 (interleukin 13 receptor subunit alpha 1)
- IL27RA (interleukin 27 receptor subunit alpha)
- JAK1 (Janus kinase 1)
- KCNMA1 (potassium calcium-activated channel subfamily M alpha 1)
- KDM4A (lysine demethylase 4A)
- KLK3 (kallikrein related peptidase 3)
- LAMB4 (laminin subunit beta 4)
- LAP3 (leucine aminopeptidase 3)
- LARP4 (La ribonucleoprotein 4)
- LIMCH1 (LIM and calponin homology domains 1)
- LOC100499177
- LST1 (leukocyte specific transcript 1)
- MBNL1 (muscleblind like splicing regulator 1)
- MIS18A (MIS18 kinetochore protein A)
- MNAT1 (MNAT1 component of CDK activating kinase)
- MTERF4 (mitochondrial transcription termination factor 4)
- NEU2 (neuraminidase 2)
- NOX4 (NADPH oxidase 4)
- NR0B1 (nuclear receptor subfamily 0 group B member 1)
- NR0B2 (nuclear receptor subfamily 0 group B member 2)
- NR4A1 (nuclear receptor subfamily 4 group A member 1)
- NUDT7 (nudix hydrolase 7)
- OPRM1 (opioid receptor mu 1)
- P4HA2 (prolyl 4-hydroxylase subunit alpha 2)
- PHGDH (phosphoglycerate dehydrogenase)
- PKLR (pyruvate kinase L/R)
- PKP3 (plakophilin 3)
- PLEKHA6 (pleckstrin homology domain containing A6)
- POLD4 (DNA polymerase delta 4, accessory subunit)
- PPP1R7 (protein phosphatase 1 regulatory subunit 7)
- PSG3 (pregnancy specific beta-1-glycoprotein 3)
- PTK2B (protein tyrosine kinase 2 beta)
- RAB2A (RAB2A, member RAS oncogene family)
- RAB3GAP1 (RAB3 GTPase activating protein catalytic subunit 1)
- RER1 (retention in endoplasmic reticulum sorting receptor 1)
- RREB1 (ras responsive element binding protein 1)
- SLC26A1 (solute carrier family 26 member 1)
- SNCA (synuclein alpha)
- SPACA9 (sperm acrosome associated 9)
- TBC1D1 (TBC1 domain family member 1)
- TGFB2 (transforming growth factor beta 2)
- TMT1A (thiol methyltransferase 1A)
- TRMT5 (tRNA methyltransferase 5)
- UBE2C (ubiquitin conjugating enzyme E2 C)
- WASHC3 (WASH complex subunit 3)
- XRCC4 (X-ray repair cross complementing 4)
- ZFAND5 (zinc finger AN1-type containing 5)
- ZNF329 (zinc finger protein 329)
- ZNF512B (zinc finger protein 512B)

Down-regulated or lower (57):
ABCE1, ACHE, ARHGDIB, ARID5B, ATP5MG, ATP6V1C1, BABAM2, BAX, BZW1, C2, CACNG5, CALCRL, CCL18, CD209, CD28, CD33, CDK10, CDK5R1, CDK5RAP3, CEACAM5, CEP164, CERS4, CFAP68, CHD8, CNDP2,
COL11A1, COPS7B, CRYZ, CTRB2, CUL4B, CYSLTR2, DDR2, DNAJC16, DOCK9, DUSP3, ECEL1, ERBB3, FZD7, GABRA4, GM2A, GUF1, JADE2, KLHL26, KRIT1, LPGAT1, NENF, OR7A5, PAX8, PGRMC1, PLEK,
PPP1R17, RAB11B, RABGAP1, RTN2, ZNF821, ZNF83, ZNF862
